Organism: Homo sapiens
Source: Harmonizome dataset LINCS L1000 CMAP Signatures of Differentially Expressed Genes for Small Molecules
Set type: small molecule perturbation
Association: gene-small molecule associations by differential expression of gene following small molecule perturbation
Measurement: gene expression by L1000 assay

Increased expression (130):
- RBP4 (retinol binding protein 4)
- ALDH1A1 (aldehyde dehydrogenase 1 family member A1)
- GPNMB (glycoprotein nmb)
- SAT1 (spermidine/spermine N1-acetyltransferase 1)
- CEACAM8 (CEA cell adhesion molecule 8)
- CTSK (cathepsin K)
- KDM5B (lysine demethylase 5B)
- ISYNA1 (inositol-3-phosphate synthase 1)
- PLEKHM1 (pleckstrin homology and RUN domain containing M1)
- AREG (amphiregulin)
- ID4 (inhibitor of DNA binding 4)
- NEDD4L (NEDD4 like E3 ubiquitin protein ligase)
- PLAGL1 (PLAG1 like zinc finger 1)
- CPM (carboxypeptidase M)
- PRG2 (proteoglycan 2, pro eosinophil major basic protein)
- LEPROT (leptin receptor overlapping transcript)
- SINHCAF (SIN3-HDAC complex associated factor)
- NPC1 (NPC intracellular cholesterol transporter 1)
- GUCY1A1 (guanylate cyclase 1 soluble subunit alpha 1)
- GADD45B (growth arrest and DNA damage inducible beta)
- HES1 (hes family bHLH transcription factor 1)
- BCL2A1 (BCL2 related protein A1)
- SNX7 (sorting nexin 7)
- XIST (X inactive specific transcript)
- TUFT1 (tuftelin 1)
- SDC2 (syndecan 2)
- TIPARP (TCDD inducible poly(ADP-ribose) polymerase)
- PERP (p53 apoptosis effector related to PMP22)
- EDN1 (endothelin 1)
- FASN (fatty acid synthase)
- NFKBIA (NFKB inhibitor alpha)
- RGCC (regulator of cell cycle)
- PSPC1 (paraspeckle component 1)
- GSTM3 (glutathione S-transferase mu 3)
- TPM4 (tropomyosin 4)
- DEFA4 (defensin alpha 4)
- ACKR3 (atypical chemokine receptor 3)
- TENT5A (terminal nucleotidyltransferase 5A)
- EREG (epiregulin)
- RNASE1 (ribonuclease A family member 1, pancreatic)
- ELF1 (E74 like ETS transcription factor 1)
- SOX4 (SRY-box transcription factor 4)
- EGR1 (early growth response 1)
- F2RL1 (F2R like trypsin receptor 1)
- AKR1C2 (aldo-keto reductase family 1 member C2)
- ATF3 (activating transcription factor 3)
- IL1R1 (interleukin 1 receptor type 1)
- PTPRO (protein tyrosine phosphatase receptor type O)
- H1-2 (H1.2 linker histone, cluster member)
- MAFF (MAF bZIP transcription factor F)
- CCNL1 (cyclin L1)
- HCAR3 (hydroxycarboxylic acid receptor 3)
- CPA3 (carboxypeptidase A3)
- MFAP5 (microfibril associated protein 5)
- KLK5 (kallikrein related peptidase 5)
- TFAP2C (transcription factor AP-2 gamma)
- BSG (basigin (Ok blood group))
- BTG1 (BTG anti-proliferation factor 1)
- SULF1 (sulfatase 1)
- PLOD2 (procollagen-lysine,2-oxoglutarate 5-dioxygenase 2)
- ADM (adrenomedullin)
- 1060P11.3
- MMP9 (matrix metallopeptidase 9)
- IGSF3 (immunoglobulin superfamily member 3)
- IL13RA2 (interleukin 13 receptor subunit alpha 2)
- H2BC8 (H2B clustered histone 8)
- PDE4DIP (phosphodiesterase 4D interacting protein)
- INSIG1 (insulin induced gene 1)
- CTTN (cortactin)
- ANKRD10 (ankyrin repeat domain 10)
- CCN1 (cellular communication network factor 1)
- SON (SON DNA and RNA binding protein)
- COL6A1 (collagen type VI alpha 1 chain)
- ANXA3 (annexin A3)
- GEM (GTP binding protein overexpressed in skeletal muscle)
- EIF5A (eukaryotic translation initiation factor 5A)
- CGA (glycoprotein hormones, alpha polypeptide)
- MYO1D (myosin ID)
- RYBP (RING1 and YY1 binding protein)
- NRG1 (neuregulin 1)
- TNFAIP6 (TNF alpha induced protein 6)
- DHCR7 (7-dehydrocholesterol reductase)
- FNDC3B (fibronectin type III domain containing 3B)
- IER3 (immediate early response 3)
- CXCL1 (C-X-C motif chemokine ligand 1)
- PPP1R15A (protein phosphatase 1 regulatory subunit 15A)
- BHLHE40 (basic helix-loop-helix family member e40)
- CCN2 (cellular communication network factor 2)
- CA2 (carbonic anhydrase 2)
- ATP1B1 (ATPase Na+/K+ transporting subunit beta 1)
- NEDD9 (neural precursor cell expressed, developmentally down-regulated 9)
- SERPING1 (serpin family G member 1)
- LRRC15 (leucine rich repeat containing 15)
- SRRM2 (serine/arginine repetitive matrix 2)
- STOM (stomatin)
- CCN5 (cellular communication network factor 5)
- CITED2 (Cbp/p300 interacting transactivator with ED-rich tail 2)
- TIMP3 (TIMP metallopeptidase inhibitor 3)
- BTG3 (BTG anti-proliferation factor 3)
- AKAP8L (A-kinase anchoring protein 8 like)
- EPHA3 (EPH receptor A3)
- MFAP2 (microfibril associated protein 2)
- SERPINB2 (serpin family B member 2)
- TCF7L2 (transcription factor 7 like 2)
- KLF6 (KLF transcription factor 6)
- JUN (Jun proto-oncogene, AP-1 transcription factor subunit)
- NR4A1 (nuclear receptor subfamily 4 group A member 1)
- AKR1C1 (aldo-keto reductase family 1 member C1)
- IL1R2 (interleukin 1 receptor type 2)
- KHDRBS1 (KH RNA binding domain containing, signal transduction associated 1)
- ZFP36L1 (ZFP36 like 1 zinc finger CCCH-type)
- ZFP36 (ZFP36 zinc finger CCCH-type)
- NUP58 (nucleoporin 58)
- CREB3L2 (cAMP responsive element binding protein 3 like 2)
- DNMBP (dynamin binding protein)
- CLC (Charcot-Leyden crystal galectin)
- CLEC5A (C-type lectin domain containing 5A)
- AKR1C3 (aldo-keto reductase family 1 member C3)
- BRD4 (bromodomain containing 4)
- EZR (ezrin)
- PRMT1 (protein arginine methyltransferase 1)
- SRC (SRC proto-oncogene, non-receptor tyrosine kinase)
- EPCAM (epithelial cell adhesion molecule)
- COL15A1 (collagen type XV alpha 1 chain)
- ADAM9 (ADAM metallopeptidase domain 9)
- FOXO1 (forkhead box O1)
- KDM3A (lysine demethylase 3A)
- KCNJ15 (potassium inwardly rectifying channel subfamily J member 15)
- CHI3L1 (chitinase 3 like 1)
- GULP1 (GULP PTB domain containing engulfment adaptor 1)

Decreased expression (101):
AGT, AHNAK, ALAD, ALDH5A1, APPBP2, AQP3, ASB13, ATMIN, ATP2B4, B3GNT1, C6orf62, CAPN2, CAST, CCND2, CD14, CDKN2C, CEACAM5, CES2, CFB, COG2, CRYBG1, CSK, CSTA, CX3CR1, DENND2D,
DHRS2, DKK3, DNAJB1, DNAJB2, DPYSL2, DROSHA, EIF5, ELK3, ELP1, F12, F13A1, GALNT12, GOLGA8H, HLA-DQA1, HSPA6, HSPA8, IDH1, IL27RA, INTS3, ITGB2, JADE2, KBTBD11, KCTD12, KIAA0485, KLF4,
KRT15, LGALS3, LRRC8D, MAN1C1, MAPT, MAT2A, MGAT2, MS4A6A, MSLN, NMRK1, NOL3, NR2F1, NREP, NUDCD3, PCYOX1L, PDLIM2, PEG10, PLK2, POLG2, PRKCA, PRUNE2, RAB31, RBM34, RFX5, RPS4Y1,
RRS1, S100A2, S100A6, SEL1L3, SERPINA1, SERPINE2, SLC24A1, SLC37A4, SPATS2L, STEAP3, TBC1D31, TMEM176B, TNFRSF21, TRIM14, TRMT1L, TSEN2, TSPAN8, TYROBP, UTP14A, VCAN, XBP1, XPO7, XPOT, ZCCHC24, ZNF185,
ZNF302

Set: BRD-A46747628_-666_MCF7_6.0_h_10.0_um
